# Rifaximin_Hs 766T

Organism: Homo sapiens
Source: Harmonizome dataset Tahoe Therapeutics Tahoe 100M Perturbation Atlas
Set type: drug perturbation
Association: gene-drug perturbation associations by differential expression of gene following drug perturbation
Measurement: gene expression by RNA-seq

Rifaximin perturbation in Hs 766T cell line (Tahoe Therapeutics)

Increased expression (100):
CD55, AHNAK, MYH9, TIMP3, PGK1, TRIO, MEF2A, RAI14, NAB1, OGA, CANX, HNRNPU, ZEB1, STC1, LMO7, TMSB4X, MACF1, BNIP3L, PPP1R15A, EXT1, ASPH, ITGB1, C4BPB, HNRNPA2B1, ITGA6,
ARHGAP21, RBM39, ANLN, ALCAM, HSP90AB1, DOK5, CTNNA1, DIDO1, IQGAP1, UBR5, PALM2AKAP2, DYRK1A, MSN, ST3GAL6, IFI16, PTK2, APLP2, KRT17, DST, GNAI3, MYO10, STAG2, GNPDA1, KDM6A, KLF5,
PDE4D, SPAG9, TBC1D8, RPL7, RNF19B, YWHAZ, ARRDC3, FNIP1, RASA3, PPP2R2A, PLEC, ASAP2, TNIP1, NAV2, SLC5A3, SEPTIN9, NRIP1, AKAP13, ZMYM2, METTL15, PLEKHG5, TMF1, MTSS1, HERC3, PDLIM5,
RERE, MCL1, KDM7A, CEP250, PPME1, SDCBP, SNX9, SLC45A4, SPTLC1, ITPRID2, CEMIP, CAMK1D, HNRNPH3, ARCN1, MYOF, WAC, TNKS2, SUCO, SWAP70, MAPKAPK2, PRRC2C, NFATC2, FLNA, TPT1, ESYT2

Decreased expression (100):
GAPDH, TMSB10, NDRG1, MT2A, POTEF, GNAS, HSPG2, RPS6, HLA-B, LOC112694756, IFITM3, CD44, SH3BGRL3, S100A10, RPS13, HSPA5, RPL37, RPLP2, S100A9, RPS21, IL1RAPL1, RPS19, IGF2, B2M, FTL,
ACTN4, RPS3, B4GALT5, RPL36, FSCN1, S100A2, RPL28, PPDPF, RPL11, IFITM1, CNRIP1, OSMR, RACK1, S100A6, S100A11, RPS29, RPL5, RPS2, EGR1, RPLP1, LDHA, PKM, CYB5R3, IFI6, CAV1,
BSG, RPL19, SLC25A5, RPL8, IGFBP4, FOSL1, PFN1, PODXL, RPL35A, DDX60L, RPS8, RPS27, PSMA7, HLA-A, RPL34, IFI27, PCDH1, LAMA5, HM13, ARF1, RPS23, ISG15, ENO2, SERPINE1, HSPD1,
ARL6IP1, MT1X, LMNA, BHLHE40, EIF1, CST3, RPL23, FOXO1, FTH1, MBNL1, RPL18, EIF2S2, RPL35, DSTN, RPS14, EIF2S3, RPL31, EGFR, SCD, PHLDA1, TAPBP, ATP5F1E, SLCO4A1, GUK1, HLA-E
